CPC009 A549 6H-BRD-K53461563-10.0
Homo sapiens, Enrichr library LINCS L1000 Chem Pert

Set type: genes differentially expressed after treatment with a drug or compound
Resource: https://clue.io/

Up-regulated or higher (33):
- ADH5 (alcohol dehydrogenase 5 (class III), chi polypeptide)
- ANK2 (ankyrin 2)
- AQP1 (aquaporin 1 (Colton blood group))
- ASRGL1 (asparaginase and isoaspartyl peptidase 1)
- BAZ2A (bromodomain adjacent to zinc finger domain 2A)
- C2CD5 (C2 calcium dependent domain containing 5)
- C5 (complement C5)
- CARD8 (caspase recruitment domain family member 8)
- CCL25 (C-C motif chemokine ligand 25)
- CDC40 (cell division cycle 40)
- CLCN7 (Cl-/H+ antiporter 7)
- CNPPD1 (cyclin Pas1/PHO80 domain containing 1)
- DDX18 (DEAD-box helicase 18)
- DDX19A (DEAD-box helicase 19A)
- DHRS12 (dehydrogenase/reductase 12)
- DPM2 (dolichyl-phosphate mannosyltransferase subunit 2, regulatory)
- EIF3G (eukaryotic translation initiation factor 3 subunit G)
- FOXM1 (forkhead box M1)
- GDI2 (GDP dissociation inhibitor 2)
- GUF1 (GTP binding elongation factor GUF1)
- HADHB (hydroxyacyl-CoA dehydrogenase trifunctional multienzyme complex subunit beta)
- HDC (histidine decarboxylase)
- IER3IP1 (immediate early response 3 interacting protein 1)
- INF2 (inverted formin 2)
- ING1 (inhibitor of growth family member 1)
- ITGB4 (integrin subunit beta 4)
- KNL1 (kinetochore scaffold 1)
- RAD50 (RAD50 double strand break repair protein)
- SNCA (synuclein alpha)
- SPATA6 (spermatogenesis associated 6)
- TANC2 (tetratricopeptide repeat, ankyrin repeat and coiled-coil containing 2)
- ZNF821 (zinc finger protein 821)
- ZXDB (zinc finger X-linked duplicated B)

Down-regulated or lower (39):
- ABHD2 (abhydrolase domain containing 2, acylglycerol lipase)
- ALDOB (aldolase, fructose-bisphosphate B)
- ANK1 (ankyrin 1)
- ANKRD12 (ankyrin repeat domain 12)
- APMAP (adipocyte plasma membrane associated protein)
- ASGR1 (asialoglycoprotein receptor 1)
- ATP2B2 (ATPase plasma membrane Ca2+ transporting 2)
- C6orf62 (chromosome 6 open reading frame 62)
- CD63 (CD63 molecule)
- CD81 (CD81 molecule)
- CDC14B (cell division cycle 14B)
- CEND1 (cell cycle exit and neuronal differentiation 1)
- CLN3 (CLN3 lysosomal/endosomal transmembrane protein, battenin)
- COLQ (collagen like tail subunit of asymmetric acetylcholinesterase)
- COX7B (cytochrome c oxidase subunit 7B)
- CUL9 (cullin 9)
- DAXX (death domain associated protein)
- DPY19L2P2 (DPY19L2 pseudogene 2)
- DRP2 (dystrophin related protein 2)
- ELOC (elongin C)
- ENPP1 (ectonucleotide pyrophosphatase/phosphodiesterase 1)
- FAM120A (family with sequence similarity 120 member A)
- GINS2 (GINS complex subunit 2)
- GORASP2 (golgi reassembly stacking protein 2)
- HLA-DRA (major histocompatibility complex, class II, DR alpha)
- HMOX1 (heme oxygenase 1)
- IGF2R (insulin like growth factor 2 receptor)
- ITSN1 (intersectin 1)
- KCNK10 (potassium two pore domain channel subfamily K member 10)
- LDAH (lipid droplet associated hydrolase)
- LHCGR (luteinizing hormone/choriogonadotropin receptor)
- LRP1B (LDL receptor related protein 1B)
- NR4A2 (nuclear receptor subfamily 4 group A member 2)
- PTMA (prothymosin alpha)
- SPDL1 (spindle apparatus coiled-coil protein 1)
- TADA3 (transcriptional adaptor 3)
- TMEM230 (transmembrane protein 230)
- TOMM70 (translocase of outer mitochondrial membrane 70)
- TUBB6 (tubulin beta 6 class V)
